Gene set: Fluoropyruvate
Species: Homo sapiens
Database: Enrichr library LINCS L1000 Chem Pert Consensus Sigs
Set type: genes differentially expressed after treatment with a drug or compound
Resource: https://maayanlab.cloud/sigcom-lincs/#/Download

Up-regulated or higher (245):
CEP350, KIF20A, FEN1, PTTG1, DEGS1, TOPORS, FBXO5, S100A12, KIF14, HAS2, SHCBP1, NCBP1, ITGA4, HMGA2, ASAP2, MRPL3, CD1E, SMTN, MMP9, EDNRB, UXS1, ENC1, TSPAN4, MGAM, DCK,
IARS2, SLC12A1, KRAS, GYS1, CCNE2, SF3B3, MCM6, CCNT2, CENPU, C7, ZBTB1, EOGT, EMX2, ENO2, KANK2, LPCAT1, UBE2E1, COG7, DNM1L, PPP1R12A, AMD1, TGFBR3, HDAC2, DNAJC9, CDK1,
NIP7, SLBP, RRM2, CSE1L, PXN, CXCL13, TUBB4B, GNPTAB, KLHL23, LTF, NAA15, SCG2, KDM5D, GRWD1, CHGB, PCLAF, PLAT, DUT, PSMC3IP, DTL, GALNT14, KANK1, SVIL, AGPAT5, PTGS2,
THOC7, MAPK1IP1L, HMGB2, TPX2, PTPN12, COL4A6, PLXNA2, MIS18BP1, NPY1R, DICER1, KPNA2, RASA1, CDC20, ATP2C1, ROCK2, DNAJA1, RFC3, S100A8, TRA2A, SUV39H1, ATXN7, POLR3K, CRISP3, UBE2C, MCM10,
DLGAP5, GLIPR1, GRSF1, NCAPG2, WT1, FASTKD1, PRC1, LMNB1, MGAT4A, USP22, F13A1, MACF1, PHIP, EPCAM, ZBTB38, TNFAIP3, BCHE, MCM2, TCF21, BUB1, PLEKHB2, PCNA, CALB1, RNPS1, COL4A5,
SYNCRIP, IGF2BP3, TOP2A, TMX1, THBS1, MYH11, TEK, CALCA, EZH2, CDKN3, FGL2, MTR, FBXO11, TSEN2, BICD2, ZWILCH, STMN1, SNRPD1, DLC1, CDK12, TXNDC9, CCNA2, HMMR, FOXM1, SPDL1,
MBNL1, MCM3, FCN1, TM4SF1, MEIS2, HELLS, EIF1AY, SFPQ, TRIP12, S100A9, CLEC11A, ABCE1, ID3, CCNB2, PRTN3, AEBP1, TMEM185B, UNC119B, PPBP, GINS1, PLN, CERK, PGC, STUB1, G3BP1,
MECOM, ADAMTS1, PUS7, RBM14, CTPS1, NETO2, MYO10, RRM1, PTCH1, ZWINT, CDC7, ENG, CCNF, RNASE2, KYNU, POLE2, RACGAP1, LYZ, TMEM158, RGS5, SUPT16H, LAMP5, SACS, NUSAP1, SMS,
TENT5A, STC1, ZNF318, JADE2, NPTN, GUCY1A1, CNN1, CEMIP2, TACC3, HNRNPH3, SFRP1, PODXL, CXCL14, MBNL2, NEFM, CDH1, ATP8A1, NDUFB4, MAGEA6, LAPTM4B, MFHAS1, MSL2, FYB1, UQCR10, TYMS,
HLTF, FASTKD5, RGS4, SMARCA4, CDC25A, RNF144A, YKT6, NEK7, SMC4, TBX2, RESF1, DKK1, PARP2, BCLAF1, THSD7A, CENPF, FXN, ABCC5, PCP4, PFKP

Down-regulated or lower (240):
ABCC3, ABHD4, ACBD3, ACKR3, ADAMTS5, ADIRF, ADRB2, AGT, AKR1A1, AKR1C3, ALB, ALDH1A1, ALDH2, ALDOB, ALDOC, ALOX5, AMIGO2, ANG, ANGPTL2, APH1A, AREG, ARHGEF2, ARMCX3, ASNS, ASPH,
ASS1, ATF3, ATF4, AZGP1, BAX, BET1, BEX4, BIN1, BLNK, BNIP3L, BSG, CALR, CANX, CAPG, CBS, CD52, CD55, CDK2AP2, CDK5RAP3, CDK7, CDKN1A, CEACAM5, CEACAM7, CEBPB, CEBPG,
CEMIP, CES1, CES2, CFD, CHAC1, CHI3L1, CIB1, CIRBP, CLDN10, CNN3, COL11A1, COL15A1, COL5A2, CPE, CRABP2, CRELD2, CRP, CTH, CTSD, DCN, DDAH2, DDIT3, DDIT4, DEFB1, DHCR24,
DHCR7, DHRS3, DNAJB1, DNAJB2, DNAJB9, DUOX2, ECHDC3, EEF1A2, EEF1D, EGLN3, EIF4EBP1, EIF5A, ELF3, EPS8L1, FADS3, FASN, FBP1, FCGRT, FGFR1, FTH1, FYN, G0S2, GAA, GABRE, GADD45A,
GAS1, GBP2, GCNT3, GDF15, GJA1, GMDS, GOT1, GPX4, GSTA1, GTPBP2, HAL, HBP1, HERPUD1, HLA-B, HLA-C, HLA-F, HMOX1, HOPX, HOXD1, HSD17B4, HSPA6, HTRA1, HYOU1, IER5, IFI6,
IFNGR1, IGFBP4, IGFBP5, IL32, INHBB, INHBE, INSIG1, ITGA3, ITM2C, JUND, KCNJ2, KDELR3, KRT23, LACTB2, LARP6, LGALS1, LGALS4, LITAF, LTB, MAGED2, MAGEH1, MANF, MAOB, MAPT, MFAP2,
MGLL, MME, MMP12, MOCOS, MSMO1, MT1E, MYBPC1, NEBL, NFIL3, NINJ1, NNMT, NPRL2, NQO2, NUPR1, ORM1, P2RX4, PCK1, PCK2, PDIA4, PEG10, PHGDH, PIGR, PIP, PLA2G2A, PLAAT3,
PLIN2, POLD4, PRKACA, PSAT1, PTN, PXDC1, PXDN, QKI, RAB11FIP1, RABAC1, RARRES2, RBP4, RGCC, RPS27L, RPS6KA2, RPS8, RTN2, SCD, SCGB2A2, SCRG1, SDF2L1, SDS, SEL1L, SERF2, SERPINB1,
SERPINB5, SGCE, SH3GLB2, SHMT2, SLC12A2, SLC17A5, SLC2A10, SLC38A1, SLC3A2, SLC67A1, SLC7A11, SMAD3, SOX9, SPINK4, SPRED2, SREBF1, STC2, TCEA1, TF, THBS2, TM4SF4, TMEM45A, TMT1A, TPD52L1, TRAM1,
TRIB3, TRIM2, TUBB2B, TWIST1, UBE2L6, UPP1, VNN1, VPS72, WASHC4, WIPI1, XBP1, YPEL5, ZC3H12A, ZMAT3, ZSCAN18
